Gene set: bambuterol-3199
Species: Homo sapiens
Database: Harmonizome dataset CMAP Signatures of Differentially Expressed Genes for Small Molecules
Set type: small molecule perturbation
Association: gene-small molecule associations by differential expression of gene following small molecule perturbation
Measurement: gene expression by microarray

Increased expression (97):
- ABCA7 (ATP binding cassette subfamily A member 7)
- ACADS (acyl-CoA dehydrogenase short chain)
- ACOXL (acyl-CoA oxidase like)
- ADAM7 (ADAM metallopeptidase domain 7)
- ALDOB (aldolase, fructose-bisphosphate B)
- AMACR (alpha-methylacyl-CoA racemase)
- ANTXR1 (ANTXR cell adhesion molecule 1)
- APOC4 (apolipoprotein C4)
- ARG1 (arginase 1)
- ARL4D (ARF like GTPase 4D)
- ATP8B2 (ATPase phospholipid transporting 8B2)
- BCL11B (BCL11 transcription factor B)
- BRF1 (BRF1 general transcription factor IIIB subunit)
- CD177 (CD177 molecule)
- CD6 (CD6 molecule)
- CDC42EP1 (CDC42 effector protein 1)
- CDK19 (cyclin dependent kinase 19)
- CEACAM1 (CEA cell adhesion molecule 1)
- CEMIP (cell migration inducing hyaluronidase 1)
- CFAP46 (cilia and flagella associated protein 46)
- CFTR (CF transmembrane conductance regulator)
- CLSTN2 (calsyntenin 2)
- COL3A1 (collagen type III alpha 1 chain)
- COMMD4 (COMM domain containing 4)
- CORO7 (coronin 7)
- DCTN1 (dynactin subunit 1)
- DDX51 (DEAD-box helicase 51)
- DLK2 (delta like non-canonical Notch ligand 2)
- EGR4 (early growth response 4)
- EMC3 (ER membrane protein complex subunit 3)
- FBXW10B (F-box and WD repeat domain containing 10B)
- FCN2 (ficolin 2)
- FOSL2 (FOS like 2, AP-1 transcription factor subunit)
- FUT2 (fucosyltransferase 2 (H blood group))
- FZR1 (fizzy and cell division cycle 20 related 1)
- GNPTAB (N-acetylglucosamine-1-phosphate transferase subunits alpha and beta)
- GPR68 (G protein-coupled receptor 68)
- GPR85 (G protein-coupled receptor 85)
- GSK3A (glycogen synthase kinase 3 alpha)
- HAP1 (huntingtin associated protein 1)
- HERC3 (HECT and RLD domain containing E3 ubiquitin protein ligase 3)
- HTR4 (5-hydroxytryptamine receptor 4)
- IGFBP5 (insulin like growth factor binding protein 5)
- IL36RN (interleukin 36 receptor antagonist)
- IRF4 (interferon regulatory factor 4)
- ITGB3 (integrin subunit beta 3)
- KCNA10 (potassium voltage-gated channel subfamily A member 10)
- KCNJ4 (potassium inwardly rectifying channel subfamily J member 4)
- KIDINS220 (kinase D interacting substrate 220)
- KIF17 (kinesin family member 17)
- KMT5A (lysine methyltransferase 5A)
- LAMB4 (laminin subunit beta 4)
- LAMC3 (laminin subunit gamma 3)
- LEFTY2 (left-right determination factor 2)
- LIM2 (lens intrinsic membrane protein 2)
- LPCAT4 (lysophosphatidylcholine acyltransferase 4)
- LUZP4 (leucine zipper protein 4)
- LZTS1 (leucine zipper tumor suppressor 1)
- MAP1A (microtubule associated protein 1A)
- MCF2 (MCF.2 cell line derived transforming sequence)
- MERTK (MER proto-oncogene, tyrosine kinase)
- MPP3 (MAGUK p55 scaffold protein 3)
- MT3 (metallothionein 3)
- NUP50 (nucleoporin 50)
- OTOR (otoraplin)
- PIK3R5 (phosphoinositide-3-kinase regulatory subunit 5)
- PLA2G5 (phospholipase A2 group V)
- PPP1R2C (PPP1R2 family member C)
- PRAME (PRAME nuclear receptor transcriptional regulator)
- PRPH (peripherin)
- PSD4 (pleckstrin and Sec7 domain containing 4)
- PTGER2 (prostaglandin E receptor 2)
- PTGIS (prostaglandin I2 synthase)
- PTK2B (protein tyrosine kinase 2 beta)
- RPL35A (ribosomal protein L35a)
- RPS4Y1 (ribosomal protein S4 Y-linked 1)
- SAMD4A (sterile alpha motif domain containing 4A)
- SETD1A (SET domain containing 1A, histone lysine methyltransferase)
- SGCD (sarcoglycan delta)
- SHOX2 (SHOX homeobox 2)
- SIK3 (SIK family kinase 3)
- SLC12A6 (solute carrier family 12 member 6)
- SLC24A1 (solute carrier family 24 member 1)
- SLC5A5 (solute carrier family 5 member 5)
- SOX15 (SRY-box transcription factor 15)
- SV2B (synaptic vesicle glycoprotein 2B)
- TAP2 (transporter 2, ATP binding cassette subfamily B member)
- THRB (thyroid hormone receptor beta)
- TIMP3 (TIMP metallopeptidase inhibitor 3)
- TMEM59L (transmembrane protein 59 like)
- TMLHE (trimethyllysine hydroxylase, epsilon)
- TNKS (tankyrase)
- TP63 (tumor protein p63)
- TTLL5 (tubulin tyrosine ligase like 5)
- ZFP36L1 (ZFP36 like 1 zinc finger CCCH-type)
- ZNF250 (zinc finger protein 250)
- ZNF287 (zinc finger protein 287)

Decreased expression (98):
ABCC2 ACTG2 ADGRE5 ADPRM AGPAT3 ALOX5AP ALS2CL ANXA1 AOC2 APBB3 ARHGDIB ARHGEF26 BAG4 BCAS1 CAPN15 CD82 CEP97 CHAC1 CHKB CHRM3 CLCF1 CLCN5 CLCN6 CLIC2 CSF1R
CWF19L1 CXCR2 DAGLA DNAJC28 DYSF ELAVL3 ENO3 ENTPD7 ENTREP1 EPHA2 FADS2 FAM169A FOXRED2 FPGS GAA GPX1 HIRA HNRNPA3P1 IDI2-AS1 IL17RA INTS9 ITGA3 KAT2A KCNS1 KCTD7
KIF13A KRT13 LATS1 LCP1 LDHB LMBR1L LPAR4 LYZ MACF1 MAPK8IP1 MCOLN1 MPO NAA80 NIPAL2 NPFFR1 NPIPB3 NXPH4 OTUB2 PARP16 PHLPP1 PLA2G15 PLEKHF1 PRR4 RAD54L2 RPL13P5
SCAI SCGB2A2 SERPINF1 SLC22A14 SLC35C1 SLC66A2 SPRY2 SRGN SYCP2 TIGD6 TMEM120B TRMT9B UPK3B USP27X VHL VPS50 WDR62 ZBTB44 ZDHHC11 ZNF34 ZNF365 ZNF573 ZNF586
